# myelodysplastic syndrome DOID-0050908 human GSE19429 sample 748

Organism: Homo sapiens
Source: Enrichr library Disease Perturbations from GEO
Set type: genes differentially expressed in disease samples or models against controls
Resource: http://www.ncbi.nlm.nih.gov/geo/

Up-regulated or higher (327):
GOLGA8H, GBP2, STRADB, COPS5, GCA, MAPKAPK3, SPINK2, PRSS2, CD52, LYL1, CARD8-AS1, PGM1, NCOA7, TMSB4X, C1orf54, RPL30, TNFSF13B, LAP3, SEPHS2, ENOPH1, MAN1A1, GAS5, RPSA, TMT1A, XK,
KARS1, MT-ND4, MRPS21, CREG1, IFI44L, ARHGAP45, EVI2A, ARL8B, SNHG32, TRGC2, MRPS33, RAB27B, MT1F, IFITM1, OAT, ICAM3, RAP2B, JTB, MT1HL1, MT1G, ATP1B1, ZFP36, CLIC1, FNTA, UBA52,
TM7SF3, NOL11, MT-ND6, HNRNPK, NDUFB5, RPS13, HLA-DMA, PGAM1, TSPOAP1, GNB1, SLTM, MGST1, VMP1, PTTG1IP, GLIPR1, GTF2H2C, GLYR1, LRRC47, PPA1, PRPS2, ATF4, SNHG1, RPS5, MT-CO2, CUTA,
NME1-NME2, IER5, FAM117A, VAMP7, PSMB8, EEF1D, CCNDBP1, LYRM1, LYSMD2, NOP10, LOC100505584, MTIF2, PKD1P1, SNX3, MT2A, ZCCHC8, CCNG1, EPB41L4A-AS1, CKS2, PFDN5, CSF2RB, COTL1, RPL21, ATP5MK, ATP6V1A,
TARP, CORO1C, MEST, GNG5, NOP53, UBE2E3, TLR2, RPS19, AGO3, TMEM230, CYTL1, HCLS1, VAMP8, CPA3, UFC1, MRPL3, RPL39, HBG2, PRAM1, TMEM258, OST4, SELL, POLR2G, RPS9, PIP4K2A,
MRFAP1, ZFAS1, BEX3, CTSA, RPS29, CDIPT, WASH7P, BOLA3, IFI44, SLC25A6, DUSP2, OAZ1, FLT3, COL24A1, NSMCE1, NBPF14, RPL27, STOM, YWHAG, SNHG8, UBE2L6, EGR1, RPS27, PIGP, TRIAP1,
LAMP1, IGLC7, RPL18AP3, RPS21, ITM2A, RPS15A, ATP8B4, MT1H, DAP3, LYZ, EIF1, PROM1, DBI, GGCT, MRPS24, BLVRB, PSMG2, TRBV27, NPTN, IFI16, CLK3, HSP90AA1, IRF2BP2, TOMM6, SORL1,
KHDC4, SNRPG, LOC100506728, DCAF6, BIRC6, FTL, HDAC1, BANF1, H2BC12, EIF3H, SOD1, NFKBIZ, RPF2, HOXA9, RPL11, GTF3C6, IFITM3, ARHGEF6, LGALS1, IFI27, HBB, ANXA2, PLAC8, ARPC1B, HADHB,
ITM2C, CDK2AP1, RPL36, SNORA28, CCNB1IP1, SNX6, IGFBP7, RPL19, ANKMY2, CYFIP1, ARL6IP5, DNAJC1, WASH3P, RPS20, EEF2, IARS1, HSD17B11, HSPA1A, RPL14, KIT, SNHG6, ZNF558, AKR1C3, XAF1, ARMCX6,
TOMM7, CHCHD7, RPS27L, STARD3NL, TALDO1, F11R, RPL12, WDR83OS, ALDH9A1, YWHAE, YTHDF1, EIF4A1, UROD, ACTR3, RSRP1, GABARAP, LMO2, RFLNB, LAPTM4B, RPS24, ADAR, DROSHA, BTF3, CCT3, SNRPD2,
RGS18, STARD7, RAC2, PTPRO, PYGL, LATS2, EPSTI1, LOC100505497, MX1, PDLIM1, BTN3A2, RPL10A, DSTN, MT1E, MT-ND2, GPAT3, IFITM2, PIM1, H2AC19, EDF1, TBC1D8, RPL36A, TOMM5, SNHG12, CLEC2B,
DDX39B, GNPDA1, ANKRD28, HLA-B, RPS4Y1, NFKBIA, GARS1, NEURL1B, DLK1, PRKAR2B, BMI1, MFSD1, ID2B, P2RY8, HBD, CLEC11A, COX4I1, APEX1, IGHG2, CAP1, WDR82, RPS18, CDV3, RPL32, C6orf62,
HLA-A, MT1X, ANXA1, CFD, GTF3A, JCHAIN, RNF135, LOC100505937, ERP29, MIR4435-2HG, WASH2P, H2AC6, IER2, PABPC3, PTDSS1, SSR4, HLA-DPA1, HEBP1, RAB13, SDCBP, HK1, ATRAID, RPL34, LTA4H, EIF4A2,
MAMDC2, SPCS1

Down-regulated or lower (273):
CCL3, BTBD3, NR4A3, KHDRBS1, RCC2, PCNA, MCUB, TCF4, DDX39A, MYL12A, CD83, MZB1, CLC, TUBB, GDI2, CAT, HNRNPA3, RPS2, CYFIP2, RPS8, FEN1, SEPTIN9, CD53, VPREB3, MDM4,
TOP2B, GADD45A, SLC25A3, TUBA1C, ADD3, SERPINB2, SNRPB, SLC25A5, AREG, DUSP1, LBR, WASHC4, DHX15, C12orf57, MAFF, ACTG1, VRK1, SRSF2, KLF10, EEF1G, PRDX1, HNRNPA1, EIF4G2, LEF1, WDR45B,
DNTT, RPLP0P6, HMGN2, IER3, HIF1A, RUBCNL, RPS17, LDHA, SGK1, CXCR4, RBM3, TMEM243, MYL6, PAG1, IGLL3P, RPS7, P2RY14, FAM13B, CTSL, AKAP12, SRSF3, TMSB10, HSP90AB1, XBP1, PPP1CA,
TAF7, MME, CD69, SRGN, EIF4H, CD81, EIF2A, MALAT1, RPS14P3, RAN, TUBA1B, RPL41, VPREB1, JOSD1, SELENOF, MYCBP2, RPL7, TP53INP1, ELANE, RPL3, EBF1, ELK3, RPL6, RCSD1, TIPARP,
CMTM8, PSMA6, SEC31B, FOXO1, NUSAP1, PRG2, EZH2, CD99, SRP14, SPTA1, CDKN1B, ATXN10, DUSP6, PXDN, BTG1, YWHAQ, C1QBP, RAG1, LOC100508591, TUBA1A, LAPTM5, LAPTM4A, TOP2A, ZNF331, CCL4,
TRMT5, ARRDC3, GLRX, RPL4, HNRNPA1P10, TPT1, MPP1, CXCL8, ZNF367, NR4A2, TYMS, HMGN1, RAP1B, EEF1A1P9, MOAP1, SUMO2, FTH1, MIR1244-3, TMEM135, MT-ND3, TRIM73, ENO1, RPS14, MCM7, RPL5,
XIST, BACH2, MT-CO3, DDIT4, CHST15, RGS1, CD164, CRHBP, H4C3, RPS12, DEK, DEPP1, NRIP1, HNRNPAB, TMEM263, RPLP0, RPS6, HLA-DRA, SRSF7, TSC22D3, DDX17, ABHD17B, BLNK, POU2AF1, RPL28,
PTTG1, SMIM3, KLF4, CXCL12, UHRF1, SCHIP1, ATP5F1C, RPL22, PAIP2, IL1B, OGFRL1, CTSG, RPL13AP6, MS4A3, PPIA, SOCS2, ISG20, RPL13A, CD9, PARK7, RPL17, NAE1, NR3C1, HMGB2, LOC100510649,
CCT2, RGS2, PTMAP5, MIF, RRM1, DCK, DDX5, PDIA6, RPS26, ZWINT, SF3B1, PDE4B, RRM2, YBX3, RPS3, CALM2, STAG2, IRF8, LINC01013, METRNL, CIRBP, PAX5, MEF2C, HBA1, UQCRC2,
RPL24, PIK3AP1, RNASE2, PLAUR, SLC38A1, MYLK, HNRNPH1, ODC1, H2AZ1, HAUS4, CSTA, OSTC, MAGED1, ATP1B3, CMTM7, MPO, TMEM123, CNBP, HNRNPA2B1, SYNE3, CD79B, MATR3, EEF1A1, RNASEK, GAPDH,
RPL7A, YBX1, VIM, EIF3D, EEF1B2, G0S2, PPIP5K2, FTH1P5, CD24, H3-3B, DEFA3, HNRNPDL, HPS4, IGLL1, PTMA, RPS4X, HMGB1, RPS3A, HNRNPC, RBMX, PHB2, SMAD1, RPL9

Study: GSE19429
